Organism: Homo sapiens
Source: Enrichr library LINCS L1000 Chem Pert
Set type: genes differentially expressed after treatment with a drug or compound
Resource: https://clue.io/

Up-regulated or higher (47):
CD44, BCL3, MLLT11, H2BC4, H2BC9, LAPTM5, H2BC12L, CNN1, H2BC21, SRGN, ACTG2, H2BC12, CD24, CHRDL1, H2AC6, LAMP2, LITAF, RAMP1, H3C10, CCND2, ATP10D, H2BC7, PDLIM3, BTG2, MOAP1,
MYLK, TGM2, CALM1, DES, CEMIP2, COL4A5, HACD1, H1-2, AMIGO2, SORBS1, HSPB8, TIAM1, ABCG1, CD52, TSPAN12, H2BC6, TPM2, SLC12A2, ITGA6, H2BC5, BTG1, GLIPR1

Down-regulated or lower (63):
ASS1, MXRA5, PEG3, CD1E, COL6A2, S100P, TSPAN7, CCL19, BGN, COL3A1, MMP3, MT1M, DCN, RND3, POLE2, CEACAM5, STC2, ABLIM1, SORBS3, AHSG, SLC39A14, CXCL9, MAL, IGFBP4, MYO10,
COL1A2, ITIH2, IFRD2, SERPINB2, HMOX1, TRBC1, CHI3L2, S100A6, KRT19, NTRK2, LY6E, SFN, COL6A3, IGFBP2, IL17RB, BMP4, COL6A1, FABP1, PAH, AZGP1, UBE2C, ANXA3, PLA2G2A, SRM, NDRG2,
APOA2, ATP6V0E2, TF, ADM, VAV3, EFHD1, IL1R2, RAP1GAP, HEBP2, SPP1, COL1A1, TNFRSF11B, LTF

Set: LJP005 HEPG2 24H-XMD16-144-3.33
